Organism: Homo sapiens
Source: Harmonizome dataset CMAP Signatures of Differentially Expressed Genes for Small Molecules
Set type: small molecule perturbation
Association: gene-small molecule associations by differential expression of gene following small molecule perturbation
Measurement: gene expression by microarray

Increased expression (100):
- ATP6V0A2 (ATPase H+ transporting V0 subunit a2)
- MTERF4 (mitochondrial transcription termination factor 4)
- KATNB1 (katanin regulatory subunit B1)
- SHANK2 (SH3 and multiple ankyrin repeat domains 2)
- MAPRE3 (microtubule associated protein RP/EB family member 3)
- NDST2 (N-deacetylase and N-sulfotransferase 2)
- UNC93B1 (unc-93B1 regulator of TLR signaling)
- PTP4A3 (protein tyrosine phosphatase 4A3)
- ZNF506 (zinc finger protein 506)
- HTR1F (5-hydroxytryptamine receptor 1F)
- SSX2IP (SSX family member 2 interacting protein)
- TRIP11 (thyroid hormone receptor interactor 11)
- PHLDA1 (pleckstrin homology like domain family A member 1)
- HAUS5 (HAUS augmin like complex subunit 5)
- SCN1B (sodium voltage-gated channel beta subunit 1)
- RSPH14 (radial spoke head 14 homolog)
- USP34 (ubiquitin specific peptidase 34)
- OXLD1 (oxidoreductase like domain containing 1)
- SLC1A7 (solute carrier family 1 member 7)
- CCDC93 (CCC complex scaffolding subunit CCDC93)
- ACOT11 (acyl-CoA thioesterase 11)
- UNC119 (unc-119 lipid binding chaperone)
- ARHGAP26 (Rho GTPase activating protein 26)
- LMNA (lamin A/C)
- PIK3R2 (phosphoinositide-3-kinase regulatory subunit 2)
- GLS2 (glutaminase 2)
- TXNL4A (thioredoxin like 4A)
- CAMK1 (calcium/calmodulin dependent protein kinase I)
- VEGFB (vascular endothelial growth factor B)
- FGFR4 (fibroblast growth factor receptor 4)
- TRIM3 (tripartite motif containing 3)
- N4BP3 (NEDD4 binding protein 3)
- GGT1 (gamma-glutamyltransferase 1)
- MAPK11 (mitogen-activated protein kinase 11)
- PCDHGB5 (protocadherin gamma subfamily B, 5)
- MAP2K5 (mitogen-activated protein kinase kinase 5)
- CIDEC (cell death inducing DFFA like effector c)
- CRLF1 (cytokine receptor like factor 1)
- ITGA5 (integrin subunit alpha 5)
- SLC25A12 (solute carrier family 25 member 12)
- ENTPD1 (ectonucleoside triphosphate diphosphohydrolase 1)
- SETD4 (SET domain containing 4)
- KCNN1 (potassium calcium-activated channel subfamily N member 1)
- MC2R (melanocortin 2 receptor)
- CLSTN2 (calsyntenin 2)
- PRKCI (protein kinase C iota)
- SECTM1 (secreted and transmembrane 1)
- ZHX3 (zinc fingers and homeoboxes 3)
- RAB3IL1 (RAB3A interacting protein like 1)
- LOC730101 (uncharacterized LOC730101)
- PCNX1 (pecanex 1)
- FLJ11710
- FBXW10B (F-box and WD repeat domain containing 10B)
- CXCR4 (C-X-C motif chemokine receptor 4)
- FSTL4 (follistatin like 4)
- GRAMD1C (GRAM domain containing 1C)
- NIPAL2 (NIPA like domain containing 2)
- CCN1 (cellular communication network factor 1)
- IGFBP3 (insulin like growth factor binding protein 3)
- CLCN6 (Cl-/H+ antiporter 6)
- MAN1C1 (mannosidase alpha class 1C member 1)
- TLE4 (TLE family member 4, transcriptional corepressor)
- RIPOR1 (RHO family interacting cell polarization regulator 1)
- DSPP (dentin sialophosphoprotein)
- THY1 (Thy-1 cell surface antigen)
- HNF1B (HNF1 homeobox B)
- TMEFF1 (transmembrane protein with EGF like and two follistatin like domains 1)
- CCDC68 (coiled-coil domain containing 68)
- GRK2 (G protein-coupled receptor kinase 2)
- TMEM45A (transmembrane protein 45A)
- HIPK3 (homeodomain interacting protein kinase 3)
- CYP26B1 (cytochrome P450 family 26 subfamily B member 1)
- ITGAL (integrin subunit alpha L)
- NCAPH2 (non-SMC condensin II complex subunit H2)
- URB2 (URB2 ribosome biogenesis homolog)
- IRF5 (interferon regulatory factor 5)
- ZSCAN12 (zinc finger and SCAN domain containing 12)
- TTC38 (tetratricopeptide repeat domain 38)
- ECE1 (endothelin converting enzyme 1)
- DUSP13B (dual specificity phosphatase 13B)
- CACNB1 (calcium voltage-gated channel auxiliary subunit beta 1)
- GNRHR (gonadotropin releasing hormone receptor)
- PDE4DIP (phosphodiesterase 4D interacting protein)
- SRC (SRC proto-oncogene, non-receptor tyrosine kinase)
- LRRC61 (leucine rich repeat containing 61)
- PODNL1 (podocan like 1)
- AMPD3 (adenosine monophosphate deaminase 3)
- NAB2 (NGFI-A binding protein 2)
- PVT1 (Pvt1 oncogene)
- ADTRP (androgen dependent TFPI regulating protein)
- KLF3 (KLF transcription factor 3)
- ELAC2 (elaC ribonuclease Z 2)
- LONP2 (lon peptidase 2, peroxisomal)
- VLDLR (very low density lipoprotein receptor)
- DUSP2 (dual specificity phosphatase 2)
- ASAP3 (ArfGAP with SH3 domain, ankyrin repeat and PH domain 3)
- AKT2 (AKT serine/threonine kinase 2)
- SOCS1 (suppressor of cytokine signaling 1)
- CBX7 (chromobox 7)
- SYT17 (synaptotagmin 17)

Decreased expression (98):
ABTB2, ACTR8, AKR1C3, ANKFY1, ANXA1, ARL15, ASB7, ATAD3A, ATG14, BACE1, C14orf132, CHMP7, CIC, CLSPN, CLUHP3, CNPY3, CORO2A, DGCR11, DGKD, EDEM2, EYA2, FAAP100, FAAP24, FBXL4, FBXL6,
FHOD1, FKBP14, FOSL1, FUT1, FUZ, GMPPA, GTF2I, H2AJ, HIVEP1, HMGCL, INF2, INTS14, KCTD15, KDM5C, KLC2, LHPP, LMNB1, LRCH1, LY6G5C, MAGOHB, MAP3K14, MATCAP2, METTL8, MINDY1, MMD,
NBEAL2, NOTCH1, OR7E156P, PAFAH1B2, PLA2G10, PLD2, PLEKHB1, PPP1R3C, REPS2, RFTN1, RLIG1, RNF123, RPL13P5, RPL23AP32, RPS6KA1, RPS6KA4, RWDD3, SECISBP2, SIK1, SLC25A23, SLC31A2, SLC67A1, SMCO4, SPSB1, SSBP3,
SUZ12P1, SYBU, TBC1D17, TMEM209, TMEM254, TPST1, TRAF2, TRAPPC11, TRAPPC13, TRAPPC14, TRMT2A, TSPYL2, UBE2O, VWA1, WDCP, WDR4, XYLT2, YAP1, ZNF254, ZNF480, ZNF510, ZNF586, ZNF768

Gene list: cortisone-7416
